Gene list: Fumaric acid_NCI-H2030
Species: Homo sapiens
Database: Harmonizome dataset Tahoe Therapeutics Tahoe 100M Perturbation Atlas
Description: Fumaric acid perturbation in NCI-H2030 cell line (Tahoe Therapeutics)
Set type: drug perturbation
Association: gene-drug perturbation associations by differential expression of gene following drug perturbation
Measurement: gene expression by RNA-seq

Increased expression (100):
- MT2A (metallothionein 2A)
- ACTG1 (actin gamma 1)
- HNRNPA2B1 (heterogeneous nuclear ribonucleoprotein A2/B1)
- RPS4Y1 (ribosomal protein S4 Y-linked 1)
- TMSB10 (thymosin beta 10)
- RPL3 (ribosomal protein L3)
- EEF2 (eukaryotic translation elongation factor 2)
- MYH9 (myosin heavy chain 9)
- HSPA8 (heat shock protein family A (Hsp70) member 8)
- HNRNPA1 (heterogeneous nuclear ribonucleoprotein A1)
- CMIP (c-Maf inducing protein)
- ACTN1 (actinin alpha 1)
- SAMD4A (sterile alpha motif domain containing 4A)
- ANKRD11 (ankyrin repeat domain 11)
- HLA-B (major histocompatibility complex, class I, B)
- YBX3 (Y-box binding protein 3)
- GRAMD1B (GRAM domain containing 1B)
- PLEC (plectin)
- LOC112694756 (uncharaterized LOC112694756)
- PPP3CA (protein phosphatase 3 catalytic subunit alpha)
- HNRNPH1 (heterogeneous nuclear ribonucleoprotein H1)
- TRIO (trio Rho guanine nucleotide exchange factor)
- NUMA1 (nuclear mitotic apparatus protein 1)
- SRRM2 (serine/arginine repetitive matrix 2)
- NOLC1 (nucleolar and coiled-body phosphoprotein 1)
- DYNC1H1 (dynein cytoplasmic 1 heavy chain 1)
- MSN (moesin)
- FLNA (filamin A)
- MTHFD2 (methylenetetrahydrofolate dehydrogenase (NADP+ dependent) 2, methenyltetrahydrofolate cyclohydrolase)
- APP (amyloid beta precursor protein)
- CAP1 (cyclase associated actin cytoskeleton regulatory protein 1)
- HNRNPA3 (heterogeneous nuclear ribonucleoprotein A3)
- NONO (non-POU domain containing octamer binding)
- SFTPA2 (surfactant protein A2)
- HDGF (heparin binding growth factor)
- EEF1A1 (eukaryotic translation elongation factor 1 alpha 1)
- EWSR1 (EWS RNA binding protein 1)
- SMAD3 (SMAD family member 3)
- LDHA (lactate dehydrogenase A)
- FUS (FUS DNA/RNA binding protein)
- TBC1D8 (TBC1 domain family member 8)
- MACF1 (microtubule actin crosslinking factor 1)
- RPL41 (ribosomal protein L41)
- MAP1LC3B (microtubule associated protein 1 light chain 3 beta)
- SPAG5 (sperm associated antigen 5)
- HLA-C (major histocompatibility complex, class I, C)
- ADAR (adenosine deaminase RNA specific)
- P4HB (prolyl 4-hydroxylase subunit beta)
- UBAP2L (ubiquitin associated protein 2 like)
- CALM1 (calmodulin 1)
- USP36 (ubiquitin specific peptidase 36)
- PTTG1IP (PTTG1 interacting protein)
- FAM107B (family with sequence similarity 107 member B)
- MEF2D (myocyte enhancer factor 2D)
- NDRG1 (N-myc downstream regulated 1)
- TNIP1 (TNFAIP3 interacting protein 1)
- ERGIC3 (ERGIC and golgi 3)
- PFKP (phosphofructokinase, platelet)
- SUPT5H (SPT5 homolog, DSIF elongation factor subunit)
- EGR1 (early growth response 1)
- DOCK4 (dedicator of cytokinesis 4)
- BRD2 (bromodomain containing 2)
- EIF4A2 (eukaryotic translation initiation factor 4A2)
- TPI1 (triosephosphate isomerase 1)
- FLNB (filamin B)
- SLC2A1 (solute carrier family 2 member 1)
- TAF15 (TATA-box binding protein associated factor 15)
- RPL11 (ribosomal protein L11)
- TPM3 (tropomyosin 3)
- HNRNPM (heterogeneous nuclear ribonucleoprotein M)
- IQGAP3 (IQ motif containing GTPase activating protein 3)
- SLC25A3 (solute carrier family 25 member 3)
- FNDC3B (fibronectin type III domain containing 3B)
- ACBD3 (acyl-CoA binding domain containing 3)
- POLR2A (RNA polymerase II subunit A)
- HNRNPU (heterogeneous nuclear ribonucleoprotein U)
- DHX38 (DEAH-box helicase 38)
- RRM2 (ribonucleotide reductase regulatory subunit M2)
- DDX39B (DExD-box helicase 39B)
- ARPC2 (actin related protein 2/3 complex subunit 2)
- UBASH3B (ubiquitin associated and SH3 domain containing B)
- HIVEP2 (HIVEP zinc finger 2)
- DDX5 (DEAD-box helicase 5)
- HSPA9 (heat shock protein family A (Hsp70) member 9)
- CABIN1 (calcineurin binding protein 1)
- PSMA7 (proteasome 20S subunit alpha 7)
- CAMTA1 (calmodulin binding transcription activator 1)
- RALY (RALY heterogeneous nuclear ribonucleoprotein)
- ABCF1 (ATP binding cassette subfamily F member 1)
- KCNMA1 (potassium calcium-activated channel subfamily M alpha 1)
- KMT2D (lysine methyltransferase 2D)
- HGS (hepatocyte growth factor-regulated tyrosine kinase substrate)
- DIDO1 (death inducer-obliterator 1)
- PRKAR1A (protein kinase cAMP-dependent type I regulatory subunit alpha)
- DDX41 (DEAD-box helicase 41)
- RPL35A (ribosomal protein L35a)
- TRA2B (transformer 2 beta homolog)
- USP32 (ubiquitin specific peptidase 32)
- KDM3A (lysine demethylase 3A)
- STAT3 (signal transducer and activator of transcription 3)

Decreased expression (100):
GAPDH, FTL, HSP90AA1, HSPA5, HSP90B1, PM20D1, FGB, TXNRD1, TFPI2, RPLP1, MKLN1, SLC38A2, IER3, EIF1, FTH1, BICC1, RPS12, RPS2, EFNA5, ITGB1, SVIL, TM4SF1, ASH1L, NQO1, RPS5,
LANCL1, TAF1D, ROBO2, HDAC9, RPL19, AP2B1, SLC38A1, FGG, ERO1A, SRGN, IGF2, PTMA, BZW2, SEMA3C, NCOA7, AHR, FNBP1L, NTN4, ERBIN, FOSB, SCD, PITPNC1, S100A10, RPS25, RPS8,
CANX, GNAS, RPL8, ERRFI1, SMURF2, SLC2A3, PABPC1, BASP1, CITED2, SLC7A11, NOP58, PDE4D, RTN4, PDIA6, KDM5B, ZNF207, PNISR, TFPI, BTBD7, NFAT5, RNF145, PPDPF, NEGR1, MBNL1, KMT2E,
ARIH1, KLF6, RPS20, RHOA, WBP11, RPL14, NIPBL, CLDN1, LMAN1, AFTPH, MAP4, PDIA3, CYP1B1, RPL23A, PLOD2, IFIT2, KIF5B, STAU1, RAB1A, RDX, BHLHE40, RBM25, HMGB1, RSL1D1, CUX1
